Gene list: Nafamostat (mesylate)_NCI-H23
Species: Homo sapiens
Database: Harmonizome dataset Tahoe Therapeutics Tahoe 100M Perturbation Atlas
Description: Nafamostat (mesylate) perturbation in NCI-H23 cell line (Tahoe Therapeutics)
Set type: drug perturbation
Association: gene-drug perturbation associations by differential expression of gene following drug perturbation
Measurement: gene expression by RNA-seq

Increased expression (100):
HSP90AB1, RPL4, EGR1, TPM3, EIF1, RPS3, RPS2, RPS12, SET, RPS18, EEF2, AKAP9, RPS6, RBM25, KTN1, TLN1, HLA-A, AKAP12, PABPC1, PTMA, EIF5B, PRRC2C, BRD2, RPL26, RPL18,
SRRM2, HSP90AA1, RPL12, LUC7L3, RPL5, PRRC2A, SHC1, ENO1, RPL37A, RBM39, RPS14, PNN, FTL, SRRM1, ETS1, SRSF11, RPS27, OGA, ERO1A, LOC102724023, PFDN2, ANP32E, HNRNPA1, CBX3, ATF4,
GBE1, RPL17-C18orf32, NQO1, RPS17, TBC1D15, RPL36, PER1, RPL37, TCIM, DOCK5, MT2A, RPS19, UACA, EIF2S2, NPM1, KMT2D, NR4A3, HNRNPDL, PELP1, EIF3A, PFN1, TOP2A, RPS8, MKI67, ANKZF1,
PTMS, DSPP, PARP4, CHIC2, EZR, PFKFB3, ERRFI1, RPS15A, EIF4H, GYS1, DHFR, CEBPZ, MYO6, DNAJC5, SLK, HDGF, CALM2, RTF1, PPP1R15A, HMGN2, BOD1L1, GOLGA4, PDCD5, NUP58, BCLAF1

Decreased expression (100):
GAPDH, HSPA5, TFPI2, HNRNPA2B1, POLR2A, IGF1R, KPNA4, LRPPRC, AHNAK, STAT1, TRIO, EML4, CCND2, CSDE1, TAS2R14, THSD4, PGK1, YWHAZ, NCOA7, SMAD3, TAOK1, NF1, GRAMD1B, CAPZA1, KDM3A,
ZFR, ACTG1, GNB1, PPP6R3, PHIP, PDE4D, VDAC1, MKLN1, HERC4, FBXO11, CAVIN1, KCMF1, RPS21, OSMR, ZFAND3, UBE2H, TMSB10, DDX5, NHS, UBC, NIPBL, PTK2, ATF6, LUC7L2, ADGRG6,
BZW1, CDK17, RERE, YBX3, IGF2BP3, BBX, PHLDB2, ZNF217, CAMKMT, HNRNPU, PUM2, LDHA, NFE2L2, SRGAP1, TXNRD1, IMMP2L, PCNX1, CRK, ATP5F1B, EIF4G2, UBR5, CANX, PNPT1, RAB1A, AGAP1,
POTEF, UBE2V1, EXOC4, FUT8, ARFGEF2, CAMTA1, PCNP, EIF4G3, EIF4A1, ITGB1, PFKP, TMEM165, SEMA3C, RPS15, SLC4A7, PPP2R5E, RAP1B, BIRC2, ATG7, XPO1, ARID2, DCUN1D4, NUFIP2, TMBIM6, SENP6
